CXCR2 knockdown 96h A549
Homo sapiens, Enrichr library L1000 Kinase and GPCR Perturbations

Set type: genes differentially expressed after knockdown, knockout, mutation or overexpression of the named gene
Resource: https://clue.io/

Up-regulated or higher (300):
KIF26B, WAC, TMEM70, ATP8A1, MGAT1, DIDO1, ZNF770, SIGLEC8, CTNNA3, HTR2C, SERPINA3, MAPK8IP1, TSHB, DRD4, S1PR5, FASN, GPR135, PIGL, STEEP1, CDHR5, ACTL7A, GTF2A2, EGLN2, PCDHB12, CYRIB,
ZNF862, TTC38, ALDH1L1, KLHL29, LOC100131532, RECQL5, MMP17, KLF11, PRKACG, POTEKP, ANXA2P3, TMUB2, PRMT7, DEPDC5, MAPK4, HUWE1, TNPO3, UNC5C, ZFHX2, SNRNP70, SLC22A4, TRIM52, MARK3, BMP3, ZNF335,
IGF2-AS, TBX6, MCPH1, ZNF224, FGF14, PHLPP2, ARL4D, CRTC1, HS2ST1, B3GALT5, SGCD, PHF10, BMP8B, TNRC6B, ANKRD13C-DT, PCDHA10, NDST1, MYO1C, AP5S1, SEC63, MYT1, TLE6, CTAGE9, HLA-DMA, CEP57,
ERN1, TMEM8B, RGS6, MAB21L2, GRP, ELF2, TBXA2R, AKAP17A, SHH, CACFD1, RBM39, INTS12, ZNF606, CSHL1, ZNF484, PSMD5, CHRNE, APOC4, CDH6, GABARAPL2, KMT2A, MMP27, RCVRN, BTN3A1, SLC12A4,
CATSPERB, TAF1, DOK3, TCF12, MAP3K7, PRKCG, BAG4, TAOK2, HMGN1, IL18RAP, CA5BP1, NDOR1, FTSJ3, SLC12A6, WDFY3, MYO9B, ODZ3, BMP10, EGFR, GH1, ADAMTS5, AGFG1, DUSP21, HPS6, CSH1,
ELF4, HTR3B, MED12, GDF11, SUPT6H, GPR68, CDA, LARP4B, TSPO2, UROD, CLK3, FAM32A, BCORL1, RNASE2, MST1L, WDTC1, NOTCH3, ATN1, CACNB2, BIN2, CNOT4, SSTR3, ATF6, ZNF821, TIPARP,
ZNF415, PTENP1, TNFSF11, BRD3, ARR3, CHMP1B, CES1P1, ADARB2, CEP41, TUBG2, ERMAP, PIDD1, HBEGF, PDE6A, PDE4B, TREH, LINC03124, SUSD4, STIM1, SHISAL1, ETV2, ASCC3, MBD1, RER1, TUT1,
PPIL6, RPS17, OSER1, SEC31A, RFPL3S, ZNF506, ADAR, HPR, GRK4, SYT12, FAM215A, MLXIPL, BAIAP2L2, PAMR1, PHF14, CAPN10, SREK1IP1, MFAP1, CCDC88C, SMIM7, MRPL41, RHOBTB2, NTN3, NR3C1, HAP1,
PHF21A, RAP1GAP, ADRA2B, DHRS11, NCF4, OXA1L, GAL, MAZ, IL16, GUF1, TPSD1, ACBD4, SIK3, OXT, SNX11, CHEK1, CDK6, NPEPL1, RPS15, MTM1, OXCT2, C11orf21, ABHD6, SAP30L, KCNA6,
SIGLEC5, RANBP10, COL14A1, CXXC4, SHC1, DYRK1A, ZBTB7A, CACNA1E, FBXO3, GLRX, GIPC1, PIN1P1, CNOT2, PRG3, NUPR1, TOM1L2, HDGF, GGPS1, MASP2, WIPF1, HOXC8, INTS1, EFNA2, FAM8A1, TBXT,
OPRPN, NSD2, PLEKHG3, CEBPA, NCF1C, CHST15, CCNJL, LDHAL6B, SLC26A1, CHRNB2, LRRC47, LAIR2, NDUFAF4, ZNF419, PLAC4, EIF1, PMS2P3, PDE7B, BAZ2A, EIF4G1, NAIP, BCKDHA, HS6ST1, ARAF, ANKS1A,
CDK13, TMEM80, CTIF, CTLA4, NCF2, BMPR1B, ZNF432, KDM4A, LOXL3, OTOF, ASIP, LILRB5, IL3RA, CASP4, SNTG2, NADK, MTSS2, ZNF814, DUX4L8, GFRA2, EPN1, GTPBP1, ZNF236, OGA, WDR55

Down-regulated or lower (300):
SLC9A3, GP9, OR10H2, NCLN, BORA, RPS14, HAAO, BBLN, KPNA3, TBC1D9B, FPR3, COTL1, ACE, COQ8A, TMPRSS2, MCOLN3, ZNF146, CTSD, ANTKMT, PLEKHH3, TTC12, SUZ12, ABCD4, AARS1, CCDC28B,
TAAR2, LRRC37BP1, VGF, ETV4, NOL10, MSRB1, CELA3A, CRNN, IFNA6, LINC00474, CPNE7, LILRA1, ZWINT, KIAA1654, GSN-AS1, PLXNA2, TMEM165, ERCC6L, KIF5C, KCNC4, RRAGA, CD177, RCN2, KIF18B, GTF2F1,
WHRN, OR7E24, CLN6, BTN1A1, EEF1E1, ATP1B1, KCNA3, CYLC2, PDLIM7, CCT2, DUOX1, NKX3-2, PBLD, PTPRJ, PSD, AUNIP, TAS2R14, NAA80, IGKV1D-8, KRT33B, LHX6, DGKB, KNOP1, EXOC2, RAP2B,
KLK2, CFDP1, NHEJ1, UNC45A, BORCS8, KMT2D, HNRNPUL2, RASAL2, NUP50, SOX13, AGTR2, ARL8B, VSTM4, CTRC, MPPED2, GPRC5B, DEXI, SMIM14, CD28, OR7E47P, ARL2, GLCE, EMSY, ANKS1B, NRG1,
TNMD, GLI1, ZNF239, KPNA2, RPS2, MAP6D1, ARHGAP33, RNF2, POLR3K, DDB2, ALOX12B, TMEM242, TFDP1, WDR62, SCG2, TGFB1I1, SLC35E1, CEP55, PARPBP, FASTKD3, WNT8B, PNLIPRP1, ZDHHC6, ST13, PRAMEF10,
TGS1, CCDC86, SAC3D1, TMEM121, SSH1, FANCG, LOC100128640, TRIM24, ELK4, VEGFB, GUCA1B, HSP90AB1, NR6A1, HAUS5, CELA3B, BPNT2, MLANA, CCL24, LOC100505650, MPP2, CENPI, SPRR2C, MPL, PAFAH2, IFNA7,
PLIN2, NHERF2, MACROD1, ADAMTS6, ZNF654, HMGXB3, CLASP2, USP27X, MATN1, CRYGA, KRT32, ADRB2, CRCP, DUSP14, SAMD4A, PPP1R10, SH3TC2, FAHD2A, FLJ11710, KRT84, PGM5, SLCO1A2, NCR1, MLEC, SUOX,
PYHIN1, MRPS18A, HOXB3, NGLY1, DKFZP434A062, OSBPL7, MRPL46, VSIG10, SYT1, LINC01711, CIITA, LCMT1, PLK4, ONECUT1, CYLC1, LEPROTL1, TKT, SNX29, PIWIL1, CPA1, ALOXE3, KLRD1, ARHGAP24, CEPT1, OR5I1,
MYL6B, BMP6, LINC00260, TMEM212, IFT38, CD22, NEURL1, ITFG2, ENDOU, OGG1, PEPD, SLC12A5, PSMC2, SPTBN2, TGFBR2, URB2, IPO8, CLTA, DDAH1, UCHL5, CGREF1, AOC2, ANAPC15, GRIN2B, PRSS2,
GZMM, MTMR10, CXCR6, ATOSB, GTF2IRD1, CNTLN, CTF1, PRDX3, DCAF1, SNTB2, PRDX1, PPCDC, FPR2, PUF60, KIAA1661, NME3, PRSS1, BRF2, ASPM, KCNJ6, BUB1, PYCR3, PROZ, PALB2, TACC1,
VENTX, MOS, RNF40, SPG21, GPC4, FBXO40, HTR6, RASSF4, MEPE, PPFIBP1, TPI1, PLEKHA5, VGLL4, EVPL, KRT83, NUP93, TRAIP, ZFP36L1, CCDC91, GDF15, LGI2, TYMS, HCN2, RPLP1, ULBP2,
ROBO4, ALDOC, LPCAT3, MKRN7P, MGAT4B, KCND1, RAD51B, EDA2R, ACP5, SYDE1, TMPRSS5, MTHFR, TLN1, EXOSC2, API5, E2F1, PLSCR4, SPG7, RPAP2, KSR1, ZCCHC10, MRPS34, NKX2-8, SLC16A6, NEK2
